Organism: Homo sapiens
Source: Enrichr library Sciplex Drug Perturbation Signatures 2025
Set type: genes differentially expressed after treatment with a drug or compound
Resource: https://jaspar.elixir.no/

Up-regulated or higher (500):
TPM4, RC3H1, HIF1A, RBM47, NAMPT, FXYD2, CCNY, ATOSA, SLC35B4, PPP2R2C, SLC2A6, GRN, ABHD3, LPGAT1, GCNT3, LDLR, ATP6AP2, MSI2, BCAS3, SYT1, MRC2, SESTD1, CPA6, SLFN5, ARHGAP5,
PACS1, SH3PXD2B, RNF145, WDR37, PDK4, MAVS, PCED1B, LTBP1, HLA-DMA, TRPC4AP, ESYT2, ACACA, SHANK2, GRIN2B, GDF15, CALD1, NEDD4, IL1R1, KLHL24, ORAI2, LHFPL2, SOCS6, STK39, HKDC1, RALGAPA1,
B4GALT1, NUMB, PON2, PER2, RASEF, ATP2A2, ECE1, MTCL1, CCSER2, ZBTB4, LRRK2, NQO1, MROH1, DENND4C, BAIAP2L1, SEC23IP, GLP2R, ARHGAP42, FBXL17, WWOX, S100A4, ACYP2, ADGRE5, MALT1, WWP1,
MAP3K14, SLC35F3, CUX1, ABCD3, PACSIN2, LMCD1, GNB5, BMPR1A, ADAM17, KLC1, AP2B1, PLS3, VPS13C, UGDH, HERC4, SETD7, MAP3K8, ATXN2, AHNAK2, TRPC1, PTPRJ, TMC5, AKR1B1, IL18, WIPF1,
MEF2A, TNPO1, CNTN1, IDI1, BCAS1, SLC25A16, MTHFD1L, LPP, DUSP5, ESCO1, APTX, TAOK1, CASK, ITGA3, GABPB1, PI4KA, SOX4, RBFOX3, LMNA, N4BP2L2, AKR1C1, HEATR5A, MVP, MCU, TCP11L2,
TBC1D4, FMNL2, CYRIB, TMTC2, HGD, DENND4A, TIMP2, REEP3, IDE, PCDHB16, RAPH1, FBXW4, SMC6, NAGLU, AFF4, PLCB1, TMEM135, APPBP2, LRP6, EFL1, TBC1D14, FUBP3, SLC25A37, SLC20A1, RHPN2,
LRP10, TANC2, ARHGEF12, CTSL, PLA2G4A, PICALM, MDM2, ATXN10, ACSL3, KLF6, SLC39A14, SYNJ2, ABCC1, BAZ2B, SP100, SERINC3, WDFY2, ABTB3, DUSP16, EDARADD, CADM2, CLASP1, FGD6, TACC2, EGLN1,
MACF1, RABAC1, PTPRK, EPHX1, CYB5B, SKIL, MEF2D, FXYD6-FXYD2, GSR, MYOF, NVL, PTGS2, SPATS2, SAP130, ATP1B1, PRG2, OSGIN2, NPEPPS, MNT, TGFB2, RAB2A, DNM1L, ARRB1, CFH, JAK1,
CHD9, SRPK2, ABCC3, CTNND1, TNRC18, PLEKHG2, PREPL, FGL1, EIF2AK2, ABLIM1, PTPN12, JUP, CFLAR, CFAP44, MORC2, PCSK5, TUBD1, KLHL5, CTSD, AREG, CHGB, ARHGAP18, GOLM1, LPCAT3, PRSS23,
THSD7A, TMEM164, TSPAN14, DUSP3, TSPAN15, ITFG1, CST1, CDC42BPA, MAML3, PATJ, CDK19, NCKAP1, GEN1, KIAA0319, RIN2, FOSL1, HIP1, CD151, TP63, ANXA4, CLU, RPRD2, RASAL2, ZFAND6, ELOF1,
ZC3H3, DNAH14, NXPE3, SRPX2, DST, SCD, LTBR, MICU1, NRG1, HSD17B14, PPARG, GCLM, NPLOC4, SLTM, BMPR1B, RABGAP1, DIP2B, CST3, HIBCH, ABCC2, SYT17, CLDN2, ANXA11, EPS8, CNNM1,
AUTS2, TNFRSF10B, FNDC3B, PROC, TFPI, CLEC16A, ANKRD13C, PKD1L2, SRGAP1, SUSD1, SQSTM1, SNTB2, ZFP36L1, BIN3, AKT3, FN1, SHLD1, TIPARP, PIK3C2A, SERPINE1, UBAP1, CSTPP1, NBEAL1, PTPRF, CPLANE1,
ACER3, LITAF, PTK2, MEGF8, AOPEP, TLE1, PLEKHH2, PAPPA, PLPP1, FNDC3A, RORA, PTGR1, BDKRB2, IRAK2, LOC102724023, WDR45, EPB41, GLS2, CDH17, ITGB5, NBEA, MECP2, RAB10, POC1B, TMEM106B,
SLC7A11, COL4A3, RNF24, SFTPA2, BCL2L1, YWHAG, ATXN7L1, SLC51B, RAB11FIP1, ZNF609, GPX2, RPS6KA3, CENATAC, BRWD1, VAV3, CORO1C, ADGRV1, KANK1, IBTK, MLPH, OGDH, FOSL2, CYSTM1, PTPRM, NTN4,
ABCA1, MFGE8, ATP6V1D, CNNM2, LIMK1, STAT3, SLCO3A1, SLC7A5, MLEC, PLEKHA5, ZSWIM6, KIAA1217, RFX7, NT5C2, DNAAF9, MAP1B, ZBTB20, CLIP2, PSME4, NFAT5, TBC1D8, VTN, USP36, AMIGO2, PMEPA1,
BICDL1, SYAP1, ACOT9, CASP9, ERN1, FBXL2, ELL2, DOCK4, EXOC5, PGM2L1, RNF217, NUAK1, BLVRB, EIF2AK4, CHD6, NCEH1, ST8SIA4, TNFSF15, UBASH3B, KPNA1, NR4A3, ARHGEF28, WDR72, FAM107B, RNF19A,
TCP11L1, ANKRD30A, TMC7, TRIM33, GPCPD1, CHKA, CACNG8, CDR2, APP, CAPN2, KLF12, MGLL, EXOC6B, ANKRD27, FADS2, RIOK3, SYNE2, SIPA1L3, EEPD1, BAX, EIF4G3, SPACA6, TBC1D15, TAC4, NRP1,
ARL15, ANK3, OPHN1, PNKD, TMEM127, ERC2, TET1, NR4A1, ALDH1A1, UBE2H, GCC2, SPICE1, TXNRD1, CAMK1D, MUSK, HMGCS1, SLC25A21, RARRES1, SCRN1, AKIRIN1, MYADM, MAST4, IMMP2L, DOCK5, ELF3,
TM4SF1, KIF3C, ZNF33B, RBPMS, PCDH9, PLEKHM1, TNS3, SEPTIN9, ALDH3B1, RBM39, MKLN1, LRRFIP1, SAMD4A, ZNF438, VASP, ZFHX3, ETF1, DHRS3, LIMA1, IKBIP, MAGI2, ERRFI1, SMARCA1, NECTIN2, H3-3B,
LGALS3BP, CP, TRIO, ABCC4, NR5A2, ENSA, ITGAV, PDE3A, TRIP4, MYO6, EFNA5, MFSD6, YWHAZ, FBXL20, EZR, ALCAM, TM4SF20, DSCAML1, SREBF2, CA12, TAOK3, AKAP8L, PLCE1, MLXIP, CDPF1

Down-regulated or lower (500):
HNRNPF, TJP1, GFPT1, ADNP, FAM120A, RPSA, GAPDH, DTNB, KRT18, AP1S3, EZH2, PRR11, CMSS1, KRT7, PKP4, EXT1, DIS3L2, PTBP1, IARS1, TUBA1B, SEMA3A, FAM168A, PBX1, PRC1, ADCY8,
TANC1, POLA1, RPS16, IGF2BP1, KIF1B, CCT4, NAA15, ZMYM4, NUDC, DARS1, FAF1, PRELID2, SMC4, CCT3, ARHGAP11B, TUBB, PTPRA, MAP3K20, RPS12, IGF1R, CKAP5, DLG1, TFCP2, NCAPG2, PDE7B,
TAB2, MGME1, SETD5, COPE, RPL37A, NEDD4L, RPL15, KMT2A, CEACAM6, RPL27, CPSF3, CD44, SNRPB, MRPS27, LONP1, DIS3L, LLGL2, VPS13A, LOC112694756, FLNA, USP48, CYP2S1, PIAS1, NLK, NHP2,
GTF2IRD1, HLCS, HCFC1, DOCK1, GTF2F2, NSMCE2, RAI14, ARID1B, PHF14, IGF2BP3, SRSF4, MKI67, SPTBN1, CPLX2, KPNA6, CSGALNACT1, MARK3, AGO3, TCOF1, KNL1, POLK, RRBP1, SRRM2, RBL1, AKR1C3,
ASXL1, LAMA5, PTRH2, BRI3BP, METTL16, HDGF, CENPB, NHSL1, DIAPH3, NCOA3, RPS8, LIN52, PTGES3, MCM4, CORO2A, NCAPD2, ANP32A, EREG, DNAJC11, LIN9, KMT2C, RAD21, CLTC, RPL39, UCK2,
RPL13A, PUM3, H2AZ2, INPP4B, DNAJC10, COX6A1, NEO1, ZDHHC9, UBE2Z, FBXO17, USP9X, EIF2B3, MYO19, EIF4G2, CD46, TAF1, RPL37, NAP1L1, APRT, SEC11A, TRAPPC9, SF3B1, ACTG1, GKAP1, NUCKS1,
TCF7L2, LSM14A, ACIN1, LPAR1, PIBF1, MTDH, HSPD1, RPL18, TTLL10, MAP4K3, TNKS, RPS17, ARHGAP32, ELF2, PAK4, GABRB3, TPX2, FANCC, PSMD1, DNA2, CERS6, BRIP1, DNAJC2, ECPAS, CEBPZ,
HNRNPU, LCORL, GANAB, PRDX1, PRR14L, STXBP5, TPI1, BRCA1, RPS29, GDI2, BEND7, CHCHD2, ST6GAL2, RERE, C2CD3, RACK1, GPR39, PFN1, NUP153, PRPF8, SET, LGR4, POLR1A, TASOR2, SEC31A,
CEP128, VPS51, CENPP, VIM, IQGAP2, TOM1L2, EIF5AL1, CCDC88A, PHIP, PPP3CA, FCGBP, ZXDC, GINS1, LCLAT1, GLYR1, MUC5AC, ATAD5, ADAM10, SND1, RCOR1, POTEF, DENND1A, B4GALT5, PRKDC, SSH2,
ZNF618, DUSP4, TOP2A, NUFIP2, PHGDH, CDKAL1, LAMC1, TCEA1, PRR12, EML4, ADGRG6, PDIA6, FANCA, WDHD1, BSG, SNRPD2, FTH1, RECQL, COX8A, PTMA, TMEM245, RSL24D1, DGKD, ATL2, EEF1D,
ERCC6L2, MED13L, PDE4D, HIBADH, NSD2, PRPF40A, FBXO11, GULP1, RPS5, DHDDS, RPS2, XRCC5, TRIM28, CCDC6, DNAJC5, TAGLN2, INSR, TBC1D5, GNPDA1, DENND5B, GSTCD, TRAP1, TMPO, SNRPA1, CUL3,
GPC6, CSE1L, TMOD3, ZNF638, PPA2, GRIPAP1, PTGES2, SSRP1, WWC1, PIK3CB, RNASEH1, NCOR1, DDX10, CLNS1A, IPO9, FAM193B, EIF4G1, HSP90AA1, PTMS, GTF3C1, GLG1, AKR1B10, FOXK2, KRT81, NAP1L4,
TBL1XR1, ACTN4, VRK2, GRB2, CACNA2D1, TCF12, NCKAP5, UBE2R2, SLMAP, KIF18A, MELK, MAP4, ENO1, COG7, RPL27A, MTUS1, LDHA, ARID4B, ANXA1, GMDS, CALR, NSD1, HEATR1, VPS53, MGST1,
ZC3H8, SNRPA, CHD4, GTF2I, PRKCA, RNF216, SNRNP200, RPL32, PEX14, ARMC1, FLNB, MYO1E, MRPS34, SPTLC2, HNRNPUL1, RPS21, PLEKHA7, STX8, PSMD14, SLC3A2, PDE10A, HSP90B1, LMAN1, KNTC1, CCND1,
KLF5, AQR, PKN2, CHCHD3, ZNRF3, WDPCP, NOP58, PM20D1, PLEC, WWC2, VPS72, ARMH3, HELLS, ATAD2B, RPS14, CENPF, BASP1, ZNF280D, LAMB1, AGAP1, TCERG1, KIF14, RPS6, ALMS1, UBTF,
NUCB1, KIF18B, PRRC2C, PGK1, NPM1, SCFD2, UBE2G1, FARP1, BLM, RPLP1, INF2, ASPM, SLC9A8, PLCH1, PHTF2, EVA1C, RPL30, USP34, FAU, STIL, RPL35, RPLP2, NUP155, RPL4, SMCHD1,
RPL23A, CCT7, NSRP1, TC2N, PLEKHA6, KANSL1, RFX3, STYXL1, JAG1, DHX9, S100A10, PLD5, SP3, SENP6, HSP90AB1, HNRNPR, TPR, ANP32B, ARID1A, BAZ1B, QSER1, FANCI, SMYD3, HOMER2, RPTOR,
GRID1, HM13, PARD3, ZNF146, KRT8, TP53, HP1BP3, KPNB1, TENM3, FTL, EIF4EBP1, ALDH3A1, CADM1, RPL10A, MASTL, SMG1, PPP2R5E, CACNA1D, METTL15, VPS13B, DNM2, CBX5, PDE4B, ARHGAP26, MAGI3,
MLLT10, CD109, EIF3B, AKR1C2, HOOK3, SCAI, SHISA5, RPL19, TKT, NUP107, UBAP2L, QTMAN, LARGE1, NFE2L2, TMEM120B, NIN, SUPT16H, DOCK10, SLC12A2, RICTOR, ATAD2, MYO18A, AGR2, RPS7, MMS22L,
PLP2, KDELR1, SNX9, DSPP, USP7, SBF2, MZT2A, DDX46, ANXA2, PKM, PA2G4, RPLP0, DESI2, RPS3, TASP1, SIPA1L1, CNOT10, MYO5A, XRRA1, MPG, MRPL13, PTP4A2, LARP4, SPATS2L, S100A6

Set: A549 BARASERTIB 10UM 72H
